Organism: Mus musculus
Source: Enrichr library HDSigDB Mouse 2021
Set type: gene signatures collected for Huntington's disease research
Resource: https://www.hdinhd.org/

Genes (61):
Ctxn3, Klhl41, Nceh1, Fam171b, Ncs1, Msi2, Lrrcc1, Mbnl1, Fbxl16, Arhgap44, Podxl2, Eef2k, D2hgdh, Atrnl1, Eda2r, Ltn1, Tpbgl, Smco1, Ift122, Katnal2, Shisa4, Kcnq5, Tceal7, Cilp, Tfdp2,
Tulp4, Ccny, Gadl1, Klhl23, Lrp2bp, Myo5a, Mllt3, Cpd, Gper1, Rtn4, Mlec, Osbpl3, Lars2, Emc1, Naa25, Ahnak2, Map3k20, Btbd8, Rmnd5a, Mpzl3, Syne1, Mroh2a, Snx13, Lrtm2, Cpeb2,
Myo1a, Atp2c1, Gbf1, Sctr, Ube2q2, Spire1, Eid2, Ctnna3, Cnksr1, Zyg11b, Golm2

Gene set: Genes Up-Regulated In Expression In Quadriceps Muscle Of HSALR 41 Myotonic Dystrophy Mice (MOE430B Array) GSE14691
Study: GSE14691
